# Linking Indirect Cytomegalovirus Monocyte GSE132048 4

Organism: Homo sapiens
Source: Enrichr library RNAseq Automatic GEO Signatures Human
Set type: genes differentially expressed between conditions of a GEO RNA-seq study

Up-regulated or higher (250):
LACTB, LYN, ADA2, MEF2A, FGL2, ABI1, NFE2L3, B4GALT5, SERPINB2, SPART, BCL2L13, CXCL11, IFI6, DDX60L, RIPK2, SETDB2, SNX2, IFIT2, GPBP1, DNAJC15, ASAH1, PTP4A1, IFI44, FPR3, IL1RN,
GBP1, CALM1, DYNLT1, IFI27, PSMA5, CLMP, PAQR8, ZNF638, LAMP1, RASGRP3, CD164, PPP2R2A, CXCR2P1, SH3GLB1, CTSB, DOCK8, CGAS, CD38, OASL, TMEM268, IRF7, CD2AP, SSB, APOL6, NBN,
IFIT5, CCL13, CYSTM1, LCP2, HELZ2, RIN2, PLSCR1, RALA, HLA-C, HPSE, PARP9, B3GNT2, CASP1, FMR1, MCUB, DNAJA1, CCL8, CDKN1C, TPM3, DDHD1, FGD2, OAS3, ACOT9, PARP14, TMEM123,
GPD2, DENND1B, SAMD9L, SPP1, GIMAP4, LAP3, SPATS2L, RNF114, CD200R1, CMPK2, EHD4, CXCL10, ANXA5, ITM2B, CTSL, DRAM1, IQGAP2, CNP, RGS1, ANKRD22, PALM2AKAP2, PPM1K, RBMS1, NCOA7, IFI44L,
PSMA2, VIM, RSAD2, SMPDL3A, MOV10, FNIP2, SMCHD1, SPATA13, LRRFIP1, OAS2, SNN, IFIT1, RB1, IFNB1, UBE2F, SPTLC2, SRGAP2C, GBP5, JAK2, CREG1, PLAAT3, APOBEC3A, CBR1, RABGAP1L, RP2,
RAB9A, N4BP1, CFD, MNDA, SLC25A24, IFIH1, GCH1, ENC1, PNPT1, SRGAP2, GMPR, CCL4L2, OAS1, SCARB2, BLZF1, SPPL2A, MS4A6A, GCNT1, CPEB3, TNFSF13B, MS4A7, LPAR6, RAPGEF2, LGMN, CTSC,
CD59, RTP4, CCL4, B2M, TDRD7, KIAA0040, SERPING1, DDX60, IDO1, PAX8, COXFA4L3, MSR1, CCL7, NAMPT, EIF2AK2, CCL3, MGAT4A, FFAR2, MX2, ATOX1, ISG15, MFSD1, SAMD4A, CXCL9, CDC25B,
ARL6IP6, C1GALT1, EMP1, FUT4, NUPR1, RAB8B, IFI16, HLA-E, SNX6, BASP1, TNFSF10, GLUL, IFITM2, ACSL1, XRN1, CAPN2, ELF1, SAMSN1, ABCA1, CYBA, CCL2, NT5C3A, KAT2B, LAMP2, SAT1,
KLF6, IFIT3, SAMD9, SP110, CPVL, ISG20, LILRB4, EIF4E3, STOM, SMU1, LILRA5, RAB1A, CTSD, CD274, SOAT1, TRIM22, DECR1, HESX1, C3orf38, MARCKS, RIGI, CAST, SNX10, EPSTI1, ARL4C,
MAFB, HERC5, OSBPL1A, GLIPR2, APOL1, TCN2, ATP6V1G1, CALHM6, NCF1, BAZ1A, TMEM50A, GIMAP2, ANXA4, SRGN, GPNMB, PSMA4, NMI, GIMAP6, RNF213, MS4A4A, OGFRL1, USP18, OPTN, PI4K2B, GBP4

Down-regulated or lower (250):
ABCA7, ABCC3, ABHD2, AC013461.1, AC105052.1, ACAT2, ADA, ADAM28, ADI1, ADIPOR1, ADK, AHRR, ALDH16A1, ALOX5, ANAPC11, ANKRD28, ANP32A, ANPEP, AOAH, APMAP, ARAP1, ARHGAP9, ARRDC4, ASRGL1, ATP13A3,
ATP6AP2, ATXN1, BEST1, BTG2, C1orf122, CA2, CALM2, CAMK1, CAMLG, CARD9, CASD1, CASTOR1, CBL, CBX6, CCDC152, CCNY, CCR2, CD44, CDK5RAP2, CEBPA, CHTF18, CLEC4A, CLEC5A, CLEC7A, CLTB,
CREBL2, CSF2RA, CTNNAL1, CTSK, CXCL2, CXCL3, CXCL8, CXCR4, CYBB, CYP1B1, CYP27A1, CYTIP, DAP, DDB1, DDX56, DEF8, DIP2A, DOC2A, DOCK5, DUSP1, DUSP2, DUSP6, DYRK2, EDC4, EGR1,
EGR2, EGR3, ENTPD1, EVI2B, FBP1, FCAR, FCGR2B, FCN1, FGR, FMNL3, FOS, FOSB, FTH1, GAPT, GASK1B, GCLC, GFRA2, GGTA1P, GLIPR1, GNA12, GOLGA3, GPAT3, GPATCH11, GPR162, GPR183,
GPR35, GPR68, GPR82, GRK3, GRK6, GSN, GSR, H2AZ2, HDAC5, HERPUD1, HINT1, HLA-DRB3, HLA-DRB5, HPRT1, HSPA6, ID2, IDS, IL13RA1, IL1B, IMPA2, INSIG1, INSR, IRAK3, IRF2BP2, ITGAL,
ITGAX, ITGB2, ITPR1, JAML, KCNK6, KIAA0930, KLF13, KLF2, KLF4, LCP1, LIPA, LPL, LTA4H, LYRM7, LYZ, MAP3K3, MAPKAP1, MARCKSL1, ME1, MGST1, MIDEAS, MKKS, MMP9, MRNIP, MT1G,
MT1X, MTF1, MYH9, NCLN, NEK9, NHS, NISCH, NRG1, NUMA1, OGG1, OLFM1, OTULINL, PAK1, PARK7, PARVG, PCMTD2, PCNT, PCSK5, PGD, PHLDA1, PID1, PLXNB2, PPIF, PPP1CB, PRKAR2A,
PTGFRN, PXMP2, RAB11FIP1, RAB7B, RAP2A, RASA4, RASA4B, RGCC, RGS14, RNF125, RNF24, RPA2, RPL13, RPL35A, RPS19, RPS27, RPS6KA3, RRP1, RTN1, S100A8, S100A9, SDC2, SEPTIN9, SERINC5, SGK3,
SH3BGRL3, SH3BP5, SIRPB1, SLC16A6, SLC25A11, SLC25A6, SLC44A1, SLC7A11, SMARCA4, SORL1, SPINK1, SPINT2, SPRED1, SRXN1, SSBP2, SSH2, STARD7, TACC1, TBC1D14, TBC1D5, TBL1XR1, TBXAS1, TGFBR1, TGFBR2, THBD,
TK2, TKT, TM6SF1, TMEM134, TMEM158, TMEM258, TNFAIP2, TNFRSF11A, TNIP1, TPST1, TREM2, TRERF1, TRIM8, TTLL4, TUFM, UQCR11, USP22, VCAN, WNT5A, XYLT1, ZFP36L1, ZKSCAN1, ZNF106, ZNF395, ZZEF1

Study: GSE132048
